Organism: Homo sapiens
Source: CM4AI KOLF21J CRISPRi Gene Perturbation Atlas, Harmonizome

Up-regulated genes (244):
POU4F1, MAGEA9B, MMP10, CHD6, LGI3, ELMO3, TENT2, OR10A4, NYX, VAX2, BPIFB3, CLEC14A, PRSS37, CCDC170, ACTR3, PCP4, NHS, GAGE10, PTGFR, COL5A1, C11orf96, EREG, TTC31, ALAS2, UCN,
MAGED4, SFXN3, PFKFB4, GPR150, CCR7, EGR2, IRX4, TTLL10, APOL3, PDCD1, FOXS1, ZMYM3, SLC43A2, FRK, RERGL, PRRT4, SLITRK1, CCDC158, ARL13A, CCR1, GPR6, DEFB1, EXOC3L1, TLE3, RBBP8NL,
ACTC1, NRN1, LBHD1, OR10H1, SGCA, HELT, NLRC3, MIEF1, ATG4D, ZNF143, PITX2, IER5L, PLVAP, NOX3, NET1, SOX1, MYBPHL, FLRT3, LRCH4, SLC4A3, PLP1, CTAGE4, CPED1, NUDT19, BEST4,
GH1, TPSB2, NPPA, TACSTD2, RIMBP2, TMEM132E, MYC, SLC44A3, CD8A, FBXO6, SART1, SPINK1, MISP, ZBED6, TWIST1, DSTN, SLC6A12, RGCC, TUBA3E, LMF2, C17orf75, ZNF775, GDF9, PADI4, IRAG2,
ZFP69, KIF3C, GPAT3, ZNF467, FAIM2, DSG3, ARK2C, NMBR, USP26, NCOR2, GLOD5, RBM10, IYD, FABP1, ANKK1, SLITRK6, ODAD1, PARP16, TSKS, GREP1, HIGD1C, PCDHGB1, IFT46, TLR4, CDKL1,
LENEP, DUOXA1, NCK1, SERTAD1, IL5RA, ZNF716, CUL7, RS1, HIKESHI, BRAF, COL15A1, SPTBN5, KCNH3, DEFB109B, OCSTAMP, ANKRD2, ZFR, JAGN1, TAS2R30, GASK1B, PNLIPRP2, ATE1, OR2A7, TMIGD2, LANCL3,
CRYGN, TSTD2, ICAM5, ADH1B, APOB, SPATA31C2, LMCD1, DUSP9, AMER3, IL17REL, CHRFAM7A, RPEL1, CASP4, HHIPL2, FAM181B, HRG, UXS1, ANKS4B, ARL5C, TBX20, RNF222, FAM90A26, CD99L2, HTR2A, TMOD4,
KLK7, MNX1, POU3F3, CSF3, PKD1L1, SHCBP1L, RC3H1, ZNF285, EGR3, CCIN, CCDC116, ACOX1, NOC2L, TMEM143, ASIC3, DRC1, OR52E5, PPDPFL, TLDC2, SLC22A9, DGKI, ODR4, NHLH1, OR52E4, RBM20,
DPYSL2, DESI1, SPTLC2, SAMD10, ARGFX, AJM1, CCDC27, SLC11A1, CLEC2L, SOX14, ACSM1, RAD51AP2, OC90, LRG1, LRRIQ3, MSC, BNIPL, OR2L2, SEMA3D, SKA1, MCTP2, FGF10, REM1, SYCP1, KLK12,
DCTD, FKBP1C, FAM234A, ACE, SPATA22, ARHGEF3, TMEM43, NR4A2, CRTAC1, NHERF4, PLGLB2, CHRNA10, TSGA13, ENDOU, PSTPIP1, APOA1, PCDHA2, MATR3, TMEM204

Silenced gene: FBXW8
